BRD-K68174511_torin-2_BT20_24_h_0.04_um
Homo sapiens, Harmonizome dataset LINCS L1000 CMAP Signatures of Differentially Expressed Genes for Small Molecules

Set type: small molecule perturbation
Association: gene-small molecule associations by differential expression of gene following small molecule perturbation
Measurement: gene expression by L1000 assay

Increased expression (71):
- 1060P11.3
- ABCA1 (ATP binding cassette subfamily A member 1)
- ABHD4 (abhydrolase domain containing 4, N-acyl phospholipase B)
- ALDH2 (aldehyde dehydrogenase 2 family member)
- ALDH6A1 (aldehyde dehydrogenase 6 family member A1)
- ANKRD10 (ankyrin repeat domain 10)
- ARID4B (AT-rich interaction domain 4B)
- AUH (AU RNA binding methylglutaconyl-CoA hydratase)
- AZGP1 (alpha-2-glycoprotein 1, zinc-binding)
- BACE2 (beta-secretase 2)
- BAZ2B (bromodomain adjacent to zinc finger domain 2B)
- BCL6 (BCL6 transcription repressor)
- CDK19 (cyclin dependent kinase 19)
- CDKN1C (cyclin dependent kinase inhibitor 1C)
- CLU (clusterin)
- CREBL2 (cAMP responsive element binding protein like 2)
- CST1 (cystatin SN)
- CYFIP2 (cytoplasmic FMR1 interacting protein 2)
- CYTH1 (cytohesin 1)
- DHRS3 (dehydrogenase/reductase 3)
- DST (dystonin)
- EPHB2 (EPH receptor B2)
- ERBB3 (erb-b2 receptor tyrosine kinase 3)
- FOXN3 (forkhead box N3)
- FUCA1 (alpha-L-fucosidase 1)
- GATM (glycine amidinotransferase)
- GLUL (glutamate-ammonia ligase)
- GRN (granulin precursor)
- H2AC6 (H2A clustered histone 6)
- H2BC5 (H2B clustered histone 5)
- HBP1 (HMG-box transcription factor 1)
- HLA-DMA (major histocompatibility complex, class II, DM alpha)
- HMOX1 (heme oxygenase 1)
- IFITM1 (interferon induced transmembrane protein 1)
- IGF1R (insulin like growth factor 1 receptor)
- IGFBP7 (insulin like growth factor binding protein 7)
- IRS2 (insulin receptor substrate 2)
- JMJD1C (jumonji domain containing 1C)
- KLHDC2 (kelch domain containing 2)
- LGALS8 (galectin 8)
- LPXN (leupaxin)
- MT1E (metallothionein 1E)
- MT1F (metallothionein 1F)
- MT1G (metallothionein 1G)
- MT1H (metallothionein 1H)
- MT1HL1 (metallothionein 1H like 1)
- MT1X (metallothionein 1X)
- MTSS1 (MTSS I-BAR domain containing 1)
- MVP (major vault protein)
- MXI1 (MAX interactor 1, dimerization protein)
- NBR1 (NBR1 autophagy cargo receptor)
- NIBAN1 (niban apoptosis regulator 1)
- NOP53 (NOP53 ribosome biogenesis factor)
- PIK3IP1 (phosphoinositide-3-kinase interacting protein 1)
- RETREG2 (reticulophagy regulator family member 2)
- RGS5 (regulator of G protein signaling 5)
- RTN2 (reticulon 2)
- SAT1 (spermidine/spermine N1-acetyltransferase 1)
- SELENOP (selenoprotein P)
- SGK1 (serum/glucocorticoid regulated kinase 1)
- SMAD3 (SMAD family member 3)
- SOS2 (SOS Ras/Rho guanine nucleotide exchange factor 2)
- SOX4 (SRY-box transcription factor 4)
- SPOCK1 (SPARC (osteonectin), cwcv and kazal like domains proteoglycan 1)
- SQSTM1 (sequestosome 1)
- TFPI (tissue factor pathway inhibitor)
- TMT1A (thiol methyltransferase 1A)
- TPP1 (tripeptidyl peptidase 1)
- VAT1 (vesicle amine transport 1)
- YPEL5 (yippee like 5)
- ZHX2 (zinc fingers and homeoboxes 2)

Decreased expression (78):
PCNA, MALL, CYB561, PCLAF, PNP, H2AX, CXCL8, ZWINT, EIF5A, CXCL13, MLF1, UAP1, PDAP1, COX7A1, S100A9, LTF, HSPH1, CNIH4, NME1, SPRR1A, GINS1, NELL2, DTL, DCK, TRIP13,
RRM2, YWHAE, S100A7, SKP2, RPL27A, HSPD1, TFRC, WIF1, YWHAH, NOP56, DHFR, PGK1, MCM7, ENO1, SLPI, SNRPB, FEN1, TK1, LSM4, MCM6, RPL38, TIMELESS, CDC6, C1QBP, TLCD3A,
RANBP1, MCM3, DNAJC9, PEA15, NTRK2, ILF2, CENPU, TAGLN2, LIG1, CD36, SFN, LIMCH1, BZW2, CCT2, PRMT1, FASN, TYMS, MICAL2, MCM2, RFC4, CKS1B, MMP12, CSE1L, RRM1, GGCT,
MYBL2, MCAM, RPS11
